Organism: Mus musculus
Source: Enrichr library RNAseq Automatic GEO Signatures Mouse
Set type: genes differentially expressed between conditions of a GEO RNA-seq study

Up-regulated or higher (250):
4930579G24Rik, Actl6a, Actr3b, Adcy1, Adgrl1, Ak5, Akr1b1, Alcam, Anapc5, Ank3, Ankef1, Ano1, Anp32e, Arhgef28, Atad2, Atg9b, Aurkb, B3glct, B3gnt5, B4galnt4, Bend4, Bgn, Bicc1, Birc5, Bub3,
C77370, Ca8, Camk2b, Capn6, Ccna2, Ccnb1, Ccnd1, Cd24a, Cd55, Cdc45, Cdc6, Cdh5, Cdk1, Cenpa, Cenpi, Chaf1b, Chd7, Chn1, Cks1b, Clgn, Col18a1, Cpa4, Crabp1, Cryl1, Cstf2,
Ct55, Ctxnd1, Cxcl12, Dbf4, Dck, Dek, Dgat2, Dlk1, Dnaaf2, Dock8, Dppa4, Dusp9, Eid2, Elavl2, Ephb2, Ercc6l, Esx1, Evl, Exosc8, Fancd2, Fbln1, Fbln2, Fen1, Fignl1, Gabra1,
Gas6, Gatad1, Gcnt1, Gfra1, Gins1, Glce, Gls2, Gm13456, Gm14150, Gm14165, Gm5575, Gm8199, Gnai1, Gpnmb, Gucy1a1, Gucy2c, Gusb, Hao1, Haus5, Hck, Hdac2, Hdgfl3, Hells, Hhip, Hmgb2,
Hmgn2, Hmgn5, Hnrnpa1, Hnrnpm, Idh2, Igf2, Igf2bp3, Ilf2, Isl1, Itga7, Itgb7, Kcnab1, Kcnk2, Kdr, Kif23, Kif4, Kntc1, Lbr, Lig1, Lpcat2, Lpin3, Lrrn1, Lsm8, Mad2l1, Magea8,
Magi1, Map7d2, Marcksl1, Mcm2, Mcm3, Mcm4, Mcm5, Mcm6, Mcm7, Mcmbp, Me3, Megf10, Mmgt1, Mpzl2, Msln, mt-Atp8, Nap1l4, Ncam1, Ndc1, Ndrg2, Nek2, Nes, Nid2, Nsd2, Nsmce4a,
Nudt4, Nup85, Pabpc4, Pals2, Pbk, Pclaf, Pcna, Pde3b, Pde8a, Pdgfrl, Pdia6, Pdk3, Pear1, Plaat3, Plac1, Plcl1, Plin4, Plk4, Ccn3, Pola1, Polb, Pole, Prc1, Prdx4, Prim1,
Prkcb, Prkg1, Psmc3ip, Ptbp1, Ptma, Racgap1, Ranbp1, Rbbp7, Rbl1, Rfc3, Rfc5, Robo1, Rplp0-ps1, Rrm1, Rrm2, Rtel1, Rundc3b, Sae1, Sema3f, Serpine2, Spp1, Sgsm1, Sh3gl3, Shmt1, Slc2a3,
Slc35f1, Slc35g1, Slc4a10, Slc6a12, Slc6a4, Smc1a, Smc2, Smpdl3b, Spc24, Spcs3, Spock3, St3gal5, Stbd1, Stmn1, Suv39h1, Syce2, Syt1, Sytl2, Tacc3, Taldo1, Tcof1, Tdrkh, Tex15, Tfdp1, Tipin,
Tk1, Tln2, Tmem64, Tmpo, Tomm40, Top2a, Topbp1, Tph2, Trim28, Trip13, Tspan12, Tspan2, Ttll7, Tubgcp2, Tyms, Uba2, Uhrf1, Usp1, Vrk1, Wdfy4, Wdhd1, Wtip, Xlr, Zcwpw1, Zwilch

Down-regulated or lower (250):
Fam149b, Fbn1, Ddr2, Rps24, B2m, Pcdhac2, Or4c108, Pcdhgb2, Acp2, Dab2, Mgst1, Echdc3, Prl2c2, Disp2, Heg1, Ly6a, Mtch2, Ccndbp1, Npepl1, Rpl15-ps2, C1ra, Perm1, Slc4a4, Abcc5, Nisch,
Man1b1, Galnt17, Postn, Dcn, Vip, H2-K1, Emc4, Inpp1, Pltp, Gstm2, Evi5l, Mfsd6, Selenop, Fth1, Ephx2, Bmpr1a, Anapc2, Acox1, Cyb5a, Tmx2, Pofut4, Ap3m1, Col20a1, Zdhhc5, Colec10,
Sec16a, Btd, Plxdc2, Commd3, Idh3b, Tkt, Prrg3, Prxl2a, Gba1, Hdx, Cck, Anxa7, Adk, Dnm1, Atp5f1c, Mgat3, Pced1a, Il5ra, Arhgef3, Stom, Sptbn5, Rft1, Rtraf, Ralgds, Tmem176a,
Star, Prrg4, Prkcd, Map3k6, Alkbh3, Capn7, Ptprz1, Neurl1a, Rhox5, Vim, Glud1, Ptprg, Glt8d1, Hsd17b12, Mcpt8, Sh3bp5, Ctnnd1, Arhgap21, Vegfd, Nt5e, Cpxm1, Anxa8, Tom1l1, Rnase4, Prl2c5,
Vipr1, BC029722, Slc66a3, Arhgap22, Fbxw2, Tmem127, Mvp, Slc8a1, Rsu1, Cd38, Reck, Anxa11, Fbxw5, Angptl7, Itgb4, Anpep, Chp1, Col5a1, Scara3, Zfp979, Cacna1c, Spcs1, Aif1l, Cts8, Dolk,
Mrps16, Kcnk13, Itm2a, Mocos, Fbh1, Phyhd1, Gstm1, Abca1, Selenok, Rcn1, S100a13, Apip, BC005624, Arhgap1, Ces2g, Arhgap42, Il1rn, Esd, Sppl2a, Erc2, Dgka, Tmem200a, Ncoa4, Sec24c, H2-Q6,
Mmd, Serpinb1a, Sqor, Arl6ip5, Nefl, Nr1h3, S100a16, Slc48a1, Mst1, Sorcs2, Rpl7a, Tspan5, Ngly1, Cdk14, Tfpi, Adamtsl4, Timm23, Ntaq1, Pcsk9, Islr, Agpat2, Slc14a1, Ghitm, Cat, Ighm,
Nfe2l2, Sidt2, C3, Rpl35rt, Ace, Sdk1, Insyn1, Ptgs1, Cdh11, Dpt, Lrp1, Loxl3, Crisp1, St6galnac6, Rundc3a, Dpp7, Golga2, Tmem176b, Klrg1, Tnxb, Frzb, Npdc1, Vdac2, Zswim8, Ecm1,
Gchfr, Prl2c3, Fez1, Srp14, Cercam, Gabarap, Ambra1, Gpd2, Lin7a, Podn, Gm8094, Qpct, Dach1, Polr3a, Fmo3, Adarb2, Cd59a, Gpr107, Susd4, Hspb8, Adamts2, Eif3m, Mmp15, S100a1, Ptpn22,
Stam2, Ifi202b, Itga11, Adgrl3, Tpp1, Tead3, Gm8104, Ifi27l2a, Enpp2, Chrd, Dlg5, Ctla2a, Rpl15-ps6, Ttn, Ecd, C1s1, Tmem87b, Surf4, Gap43, Grina, Sytl1, Vwa5a, Ebf4, Ablim3, Ankrd6

Gene list: Rela Cbp P300 Rela-Activated GSE46213 1
Study: GSE46213
